# Insulin 3989 human GSE22309 sample 3368

Organism: Homo sapiens
Source: Enrichr library Drug Perturbations from GEO
Set type: genes differentially expressed after treatment with a drug or compound
Resource: http://www.ncbi.nlm.nih.gov/geo/

Up-regulated or higher (397):
ABCG1, ACKR3, ACTA2, ACTG1, ADH5, ADSL, AHCYL1, AHDC1, AMD1, AMOTL2, ANAPC10, ANKRD1, ANXA7, AP1S2, APOA1, ARF4, ARFGAP2, ARPC1A, ART3, ATF3, ATF4, ATP1B1, ATP5MC3, ATP5MG, ATP5MJ,
ATP5PF, AZIN1, BACH1, BHLHE40, BLCAP, BTG2, BZW1, C11orf58, C1D, C1QBP, CALM1, CALM2, CBFB, CBX6, CCDC69, CCN1, CCT2, CCT8, CDKN1A, CDYL, CGRRF1, CHEK1, CHSY1, CKAP4, CLDND1,
CNBP, CNIH1, COX11, COX6A1, COX7A2, COX7B, CRADD, CREM, CRIM1, CRLF3, CRY1, CSRNP2, CTBP2, CTNNB1, DAG1, DCUN1D4, DDIT3, DDR1, DDX17, DDX5, DEGS1, DGKD, DHRS3, DNAJA1, DNAJB1,
DNAJB5, DNAJC25, DPM1, DSTNP2, DUSP1, DUSP14, DUSP7, DUSP8, DYNLL1, DYNLT1, EEF1B2, EGR1, EGR3, EIF1, EIF1AXP1, EIF1B, EIF3F, EIF4A1, EIF4A2, EIF4H, ELOC, ERF, ESD, ETF1, ETS2,
EYA4, FBXO9, FBXW11, FEM1C, FHL2, FKBP5, FMO3, FNTA, FOS, FOXO1, G0S2, G3BP1, G3BP2, GABARAPL1, GADD45A, GJA4, GLOD4, GLRX, GNE, GNG5, GOSR1, GRSF1, H2AZ1, H2BC21, H3C11,
H3P6, HBEGF, HBP1, HDAC4, HES1, HLA-DPB1, HMGB2, HMGN1, HMOX1, HNRNPA0, HNRNPC, HNRNPCL1, HNRNPK, HOXB2, HSBP1, HSF2, HSPE1, ID1, ID2B, ID3, IER2, IER3, IFRD1, ILF2, INSIG1,
ISCA1, IST1, ITGA7, JOSD1, JUNB, KDM6A, KIAA0232, KLF10, KLF6, KPNA2, KRAS, LAPTM4A, LITAF, LMO4, LOC100127933, LOC100132430, LOC100133484, LOC643287, LOC728931, LOC729080, LPIN1, LRP4, LYZ, MAD2L1BP, MAEA,
MAFF, MAGOH, MAP3K14, MAPRE1, MARCKS, MBD4, MBNL1, MCFD2, MDC1, MECP2, MED13, MEIS2, MEOX1, MIR22HG, MLF1, MNT, MORF4L2, MRPL19, MRPL40, MT1A, MT1B, MT1E, MT1F, MT1H, MT1M,
MT1X, MTMR1, MYC, MYH6, MYOD1, MYOG, NAB1, NAB2, NCOR2, NDUFA6, NDUFAB1, NECAP1, NFE2L2, NFIL3, NPTN, NR4A1, NR4A3, NREP, NRIP1, ODC1, OIP5, OLFM1, OMG, OSER1, P4HA1,
PADI2, PAFAH1B2, PCF11, PDCD6, PDE4B, PDGFA, PER2, PEX11B, PF4, PFDN4, PFN2, PGAM1, PGK1, PHF8, PHYH, PIK3R1, PIM1, PKIG, PMP22, PNO1, POLE3, POM121, PPP1R10, PPP1R3C, PPP2R5A,
PRKRA, PRKRIP1, PRNP, PSMA3, PSMB4, PTMA, PTP4A2, RAB14, RACK1, RAP1B, RBM39, RNASE6, RND3, RNF114, RNF41, RPL23, RPL30, RPL31, RPL6P10, RPN2, RPP14, RPS15A, RPS29, RRAD, RRAGA,
RRS1, RTL8C, RYBP, S100A8, S100A9, SAA2, SCAF11, SCHIP1, SCRN1, SDC4, SDHB, SDHD, SEC24A, SEC61B, SEM1, SERINC3, SERP1, SERPINA5, SERTAD2, SET, SF3A3, SH2B3, SIAH1, SIAH2, SIK1,
SKP1, SLBP, SLC22A5, SLC25A36, SLC25A5, SLC29A2, SLC3A2, SLC7A5, SLCO2B1, SMAD1, SMAD4, SMAD7, SMG1P5, SNORA21, SNRNP40, SNRPD2, SNRPG, SORCS3, SP3, SPEN, SPHAR, SPRY2, SPTSSA, SREBF1, SRGN,
SRP9P1, SRSF2, SRSF5, SRSF6, SRSF7, SRSF9, ST3GAL5, STAU1, STBD1, SUCO, SUSD6, SYNE2, SYPL1, TAF7, TANK, TBCA, TBCC, TCEAL1, TERF2IP, TGIF1, THBD, TMEM41B, TMEM59, TNFAIP2, TNFRSF1A,
TNFSF10, TOP1P2, TOX4, TPD52L2, TRA2B, TRAPPC2B, TRIAP1, TRIB1, TRIM13, TSC22D1, TSPAN8, TSTD2, TUBB2A, TXNRD1, U2AF1, UBA2, UBE2D2, UBE2E1, UBE2G1, UBE2N, UQCRB, UQCRFS1, USP2, VDAC1, VEGFA,
WDFY3, WDR37, WDR43, WDR47, WSB2, WTAP, XBP1, YBX3, YIPF1, YTHDF3, YWHAE, YWHAH, YWHAQ, ZBTB16, ZBTB43, ZFC3H1, ZFP36, ZFP36L1, ZFP36L2, ZNF134, ZNF189, ZNF274

Down-regulated or lower (203):
IL32 GOLGA4 LOC100133536 FAM114A1 SERINC1 GCM1 ADPRH CAV1 PMS2P4 PER1 RRP12 ALPK3 FCGBP FABP4 ENTREP1 CLCN2 CLIP3 MTMR3 MYH3 MCL1 EMX2 TFAP4 CHKB AFDN-DT SLC24A1
TDRD3 SEPTIN5 CGREF1 RGS5 TXNIP HSD17B1 SPINT2 SLC20A2 STX7 MEN1 PLCL2 DDIT4 GOLGA3 MTMR6 WDR62 MCM5 CGB5 ACADVL DLG3 LILRB4 LOC100133662 ARID5A AUTS2 FLT4 MYOM2
CLK1 CITED2 MYH9 PLIN1 RALGDS HINFP SPAG8 MATN4 MEF2C ST6GAL1 DYRK2 COL4A2 EFEMP1 LPAL2 MPV17 KLF9 MIA2 KIDINS220 BTG1 PDZK1IP1 NR1D2 FAM110B PPIL6 GSN EIF4G3
TLN1 NFE2L1 PDIA5 SOS1 GNAS TMEM131L SCN5A GP1BB NR1D1 NBPF9 CTRB2 ASCC3 RFXANK RFX1 TBC1D5 PDK1 RNASE3 KRT85 ACVR2B DHODH UBC RETREG1 SHC3 GADD45G MT1G
DGAT1 TMX4 HSP90B1 PISD GRK1 UBXN7 TLE1 MAPK12 AMY2B CPA2 ABTB2 NOS1AP MCAM RBP4 NEAT1 CPSF1 TNP1 ACTN2 PDZRN3 H1-1 GALNT18 SACS MEGF8 CEBPD SETBP1
ARSD ZNF324 CRTAP CD79B DAPK3 SELENOP CDH15 CTAG1A UPF3A COL9A3 UCP2 MMP9 PPP1R37 MYCBP2 HSPA1B TM4SF1 RASA4 DBP PITX1 TP53TG5 CR2 DEPP1 BDH1 RRP8 CTSC
SOX21 MAP4K2 H2AC12 COX20 NFKBIA ARHGDIB SPATA2L FZD7 IRS1 BCL6 MAD1L1 APOE TUBB2B ITIH4 ARIH2 IGHD MYF6 ZC2HC1A RELB PDCL B3GAT2 FOXO3 HNRNPR CELA2B FNBP4
CYP2A13 ZEB1 THBS4 RABEP1 PROCR PDX1 CCL17 PIKFYVE BNIP3L HERC2P9 HSPB6 SERPINA3 CCN2 CHAF1A TSSK2 SATB1 KCND1 ADRA2A HTT ARID5B GYS1 SIX1 UCP3 PRKCZ LOC100294145
MAP4 KIAA0894 CTDSP2

Study: GSE22309
